Gene set: GSE168587,GSE168752_3_v_2_tp53_human
Species: Homo sapiens
Database: Harmonizome dataset RummaGEO Gene Perturbation Signatures
Description: h9 wt esc rep sex female hescs vs h9 tp53 ko esc rep sex female hescs (RummaGEO, )
Study: GSE168587, GSE168752
Link: https://rummageo.com/term-search?q=GSE168587,GSE168752
Set type: gene perturbation
Association: gene-gene perturbation associations by differential expression of genes across RNA-seq samples from NCBI GEO
Measurement: gene expression by RNA-seq

Increased expression (26):
ADAMTS16, ANXA2, ARRB1, BSND, C7orf57, CCR8, EPCAM, FGF4, GAB3, HPGD, JARID2, KIF20B, KLF4, MYH2, NCR1, NPY5R, NRK, PCSK9, PLAAT5, RAB20, SCNN1B, SMARCA2, TAC4, TFAP2C, TNFAIP6,
TRIM58

Decreased expression (39):
- ANGPTL2 (angiopoietin like 2)
- ASTN1 (astrotactin 1)
- CAPN2 (calpain 2)
- CDPF1 (cysteine rich DPF motif domain containing 1)
- CHD7 (chromodomain helicase DNA binding protein 7)
- CPXM1 (carboxypeptidase X, M14 family member 1)
- CYFIP2 (cytoplasmic FMR1 interacting protein 2)
- FBN2 (fibrillin 2)
- FEZF1 (FEZ family zinc finger 1)
- FOXB1 (forkhead box B1)
- GXYLT1 (glucoside xylosyltransferase 1)
- HMGA2 (high mobility group AT-hook 2)
- HPS1 (HPS1 biogenesis of lysosomal organelles complex 3 subunit 1)
- MACROH2A1 (macroH2A.1 histone)
- METAP2 (methionyl aminopeptidase 2)
- MMP2 (matrix metallopeptidase 2)
- MUC19 (mucin 19, oligomeric (gene/pseudogene))
- NR6A1 (nuclear receptor subfamily 6 group A member 1)
- NTPCR (nucleoside-triphosphatase, cancer-related)
- OPN3 (opsin 3)
- PAX7 (paired box 7)
- PCNA (proliferating cell nuclear antigen)
- PLK2 (polo like kinase 2)
- PRTG (protogenin)
- PYGO1 (pygopus family PHD finger 1)
- RIPOR2 (RHO family interacting cell polarization regulator 2)
- SIX6 (SIX homeobox 6)
- SLC24A3 (solute carrier family 24 member 3)
- SPATA18 (spermatogenesis associated 18)
- SRXN1 (sulfiredoxin 1)
- SUCLG2 (succinate-CoA ligase GDP-forming subunit beta)
- TMEM132B (transmembrane protein 132B)
- TMEM82 (transmembrane protein 82)
- TNFRSF10C (TNF receptor superfamily member 10c)
- TNFRSF10D (TNF receptor superfamily member 10d)
- TRPC4 (transient receptor potential cation channel subfamily C member 4)
- TSPAN11 (tetraspanin 11)
- ZIC2 (Zic family zinc finger 2)
- ZNF664 (zinc finger protein 664)
